Organism: Homo sapiens
Source: CM4AI KOLF21J CRISPRi Gene Perturbation Atlas, Harmonizome

Up-regulated genes (258):
KLK13, MACROD1, PCDHA3, TMEM229A, P2RY8, SLC30A4, GSX2, SKI, RSPO3, MB, MTTP, MFSD6L, OR52E4, S100A1, RASL11A, RPLP0, KCNS1, COPZ2, TGM1, GDF6, PCDHGB5, OR2T8, ZFP2, SAMD15, RPS11,
DGAT2L6, ADCY4, GJB3, BRSK2, SERPINA10, CEP55, NR5A1, TNFRSF25, CD3G, GPR151, H1-6, SAMD11, CTSO, AEBP2, FOXF1, GDPD1, MYL5, RASGRF2, PSD2, MVP, LTBP3, UGT3A1, SERINC1, CYS1, GRHL3,
MCIDAS, TIGD3, PAGR1, AXDND1, SGMS1, SERPINB9, FRAT1, FCMR, GCNT3, GID4, TSC1, GPC6, SLC35D3, BICD1, PRAF2, NEU1, SPART, KYNU, PRODH2, MYORG, ZAN, GUCY2F, LMOD2, CYP2A13, IGSF21,
TUBB2A, KIF4B, MED24, DCDC2, TPST2, HMX1, OVCH2, OR51M1, TBC1D28, TAS2R5, ARFGEF1, LEMD3, TRIM74, BPIFB1, APOH, GPR78, PRRT1B, LCT, LORICRIN, PODNL1, M6PR, KL, THSD8, ENTREP1, EIF2B5,
RASA4, ZNF853, TRARG1, UAP1L1, RASAL3, SNTG2, APOD, PRKCD, ATP1A4, PABPN1L, CNIH4, VMO1, BRI3, INPP5A, PRICKLE4, PATE2, MPP4, EPX, PLVAP, ACE2, F10, EEF1B2, STYK1, KCNU1, GAL3ST2,
POTEJ, DLX4, TNMD, SMIM36, SCART1, RSAD2, WDPCP, C20orf204, RAB17, LRRC32, PRKG1, RTL9, BNIP3, WNT7A, MCCD1, TRPM8, GAL, STK36, TRIM63, TBPL2, MFGE8, PHYHIPL, RPL38, GYG1, HNF1A,
HTR6, RBBP9, TFPI, FNIP1, PSTPIP1, RPSA, ACAT1, ANK3, TCEA3, PMEL, PTPRC, FGF13, TEX35, SULT1A3, MRS2, SMOC2, TRPV6, IRS2, DYNC2I1, PECAM1, SDR9C7, UQCC6, ZBTB44, SCGN, ADGB,
GRAMD2B, GSTT2B, GPR143, RORC, ZNF680, POU2AF1, MCRIP2, FTL, FAM209A, GRAMD1A, DNAI2, GGT6, EFCAB3, C1orf53, SCRT2, GRID2, UBE2Q2, DPPA3, PDCD1LG2, LAMB4, ICAM2, FOXO3, PAX6, PLD1, ZNF324B,
SLCO2B1, ZBTB42, MTOR, ESYT2, PLIN3, ITGAM, CREBRF, APOE, LIX1, CLDN22, NANOG, OR14A2, CSF1R, GALNT15, TTBK2, TMEM64, COX6A2, HJV, FAM180A, AQP1, LMX1B, UCP1, SH2B3, UCN, PPP1R3E,
EDNRB, SCN3A, RNF213, CYP21A2, ZNF98, DMP1, NFE2, MAGI3, CCDC141, C9orf152, LARGE1, PLAAT3, CABYR, EIF3CL, RPL8, BEST1, APOL3, SPRN, ABI3, APOA1, SERF1A, IL40, OR2AJ1, EEF2, NACAD,
ANKRD40CL, TP53AIP1, H2BC8, SKIL, SLC25A44, PRSS37, XIRP1, TRPM3

Silenced gene: LAMTOR5
